Organism: Homo sapiens
Source: Harmonizome dataset Carcinogenome Chemical Perturbation Carcinogenicity Signatures
Set type: small molecule perturbation
Association: gene-small molecule perturbation associations by differential expression of gene following small molecule perturbation
Measurement: gene expression by L1000 assay

Increased expression (137):
E2F2, MLLT11, GPATCH8, ADGRE5, EPHA3, LOC122526780, MYLK, VAV3, INPP4B, RPP38, MAMLD1, CASP2, IKBKE, FAIM, CDCA4, CASP10, MAP7, TIAM1, S100A5, MMAB, BZW2, CCL24, BPHL, HEBP1, CCNA1,
MAFK, ETS1, SLC5A1, CDC16, CYCS, SLC26A1, ERC1, PIGB, HNRNPCL1, TRAT1, RGL4, MTM1, CHRND, DOCK5, APBB2, GRIK4, NSDHL, MED31, PTPRS, CLDN9, ZNF528, CPAP, ACYP1, EML2, FAM90A1,
NMUR1, APOBEC1, DLK2, KCNH1, FANCC, GNAT3, MAP2K4, TMEM160, PSMB8, NOX1, EXTL1, FMOD, ONECUT1, AMHR2, GEMIN7, KSR1, MRNIP, NKX6-1, SIRT3, TAAR5, COMMD3, VENTX, IL18, CENPO, PDIA2,
UPK1A, ZIC4, PRDM16, DUOX2, ALX4, PSME2, LGALS4, ARHGEF16, GRIN2D, NGB, CCL1, SH2D3A, PLA2G2F, FAM246A, RSPH6A, GIMAP4, STMN3, EPHA1, MAPK3, KCNQ4, LOC124900193, PPIAL4H, TREX2, RBL1, ACVRL1,
NEUROG3, VPS26C, VAMP8, MYBBP1A, ARHGEF15, CYP11A1, TYRO3, TCL1B, CEBPE, CNGB3, INCENP, GINS3, DIPK2B, PSORS1C1, KATNBL1, PTCH2, LTBP4, SBNO2, LIMS2, SLC4A5, NEIL3, ACSM1, NOX3, AQR, KIF25,
CDKL1, GAST, TMOD3, PPP1R37, NKX2-5, CCKAR, MYL7, VPS33A, ANXA2, NCR2, FGF8, FGF6

Decreased expression (45):
CDC20, SLC35F2, MRPS2, ADI1, IARS2, LDHD, CCNB2, PCNA, CCDC86, ITFG1, ZNF586, YTHDF1, PSMD2, HLA-DMA, GNAS, SPAG4, PRPF4, ST6GALNAC2, ZW10, RRP12, UTP11, ADRM1, TXNDC9, GET1, PMPCA,
OXA1L, SNX11, IST1, UBAC1, BSCL2, CTNNAL1, NRIP1, DYNC1LI1, TMEM185B, ANAPC2, NQO1, PPP6C, IDH3B, NLRP4, SEC16A, SF3A3, RAB1B, FOXD1, B4GALT2, MEPCE

Gene set: CRCGN008_HEPG2_24H:M04
2,4-diaminotoluene 4.9 um perturbation at 24 h in HEPG2 (Carcinogenome)
